CPC003 PC3 24H-phosphodiesterase v inhibitor ii-10.0
Homo sapiens, Enrichr library LINCS L1000 Chem Pert

Set type: genes differentially expressed after treatment with a drug or compound
Resource: https://clue.io/

Up-regulated or higher (22):
- AHCYL2 (adenosylhomocysteinase like 2)
- BAHCC1 (BAH domain and coiled-coil containing 1)
- BNC2 (basonuclin zinc finger protein 2)
- CCL17 (C-C motif chemokine ligand 17)
- CRTC3 (CREB regulated transcription coactivator 3)
- CRY2 (cryptochrome circadian regulator 2)
- CTSE (cathepsin E)
- CTSZ (cathepsin Z)
- EDA (ectodysplasin A)
- HSPG2 (heparan sulfate proteoglycan 2)
- IL22RA1 (interleukin 22 receptor subunit alpha 1)
- ITGB4 (integrin subunit beta 4)
- KCNK5 (potassium two pore domain channel subfamily K member 5)
- NEU2 (neuraminidase 2)
- NPY (neuropeptide Y)
- PKLR (pyruvate kinase L/R)
- PKP3 (plakophilin 3)
- PSMG1 (proteasome assembly chaperone 1)
- SLC5A6 (solute carrier family 5 member 6)
- SRCAP (Snf2 related CREBBP activator protein)
- TANC2 (tetratricopeptide repeat, ankyrin repeat and coiled-coil containing 2)
- ULK2 (unc-51 like autophagy activating kinase 2)

Down-regulated or lower (17):
- PHGDH (phosphoglycerate dehydrogenase)
- NMT1 (N-myristoyltransferase 1)
- SGCB (sarcoglycan beta)
- WDR26 (WD repeat domain 26)
- P4HA2 (prolyl 4-hydroxylase subunit alpha 2)
- CIB2 (calcium and integrin binding family member 2)
- GRN (granulin precursor)
- EBNA1BP2 (EBNA1 binding protein 2)
- DHRS2 (dehydrogenase/reductase 2)
- PSMC6 (proteasome 26S subunit, ATPase 6)
- E2F4 (E2F transcription factor 4)
- CEND1 (cell cycle exit and neuronal differentiation 1)
- PVRIG (PVR related immunoglobulin domain containing)
- CYP4F8 (cytochrome P450 family 4 subfamily F member 8)
- NPEPL1 (aminopeptidase like 1)
- IGFBP1 (insulin like growth factor binding protein 1)
- HCG4B (HLA complex group 4B)
